K562 BMS-265246 10NM 24H
Homo sapiens, Enrichr library Sciplex Drug Perturbation Signatures 2025

Set type: genes differentially expressed after treatment with a drug or compound
Resource: https://jaspar.elixir.no/

Up-regulated or higher (498):
SCAMP3, PRR11, ANKFY1, PGPEP1, NTAQ1, NUDC, AHI1, RPS6KA2, SET, RBMX, RINT1, CD55, RPTOR, RFC3, KIAA0513, RPL23, MYB, PNISR, SNX25, NDC1, AK3, ANKRD28, FANCA, RERE, ENOSF1,
CEP290, ASXL1, SNX9, SUPT3H, ATXN2, KLHL20, AFF1, EIF3M, SCD, GNAQ, RFX2, UTP20, CHID1, RICTOR, AHCTF1, AIG1, CNKSR3, CAPN15, RAB10, SLCO2B1, NUP188, NUCKS1, SEM1, PMS1, SORCS1,
AFG2A, RHEB, ELP2, TPM4, POLR1B, TYW1B, CHKA, STAT5A, NPLOC4, NSUN6, TRAK2, PRKX, WDR36, MYO19, PHKA2, DNAJC5, ZMYM2, ATF6, KCNQ5, TIAM2, RBM25, IL16, AOPEP, UBE2G1, SENP6,
CHAF1A, WDR27, NGLY1, AKAP11, TAOK1, CTBP2, MTHFD1L, GCLC, WDR62, ARL5A, PTK2, WWC2, RC3H1, GRID1, LAPTM4B, AK1, SOS1, LMAN2L, ELK4, AP3B1, FGF13, METTL15, C2CD2, CEP152, ATG2A,
TAPBP, YDJC, ATXN2L, FAM13A, MAML2, PTCD3, HS3ST3A1, LYN, RNF130, ABCA7, ASPM, ADGRL1, YBX1, FUBP1, DMWD, SUSD6, KIF13A, NAP1L1, BCLAF1, MRPS25, SLC20A2, PRRC2C, ST6GAL1, DYNC1H1, TCTN3,
ATF7IP2, CSTPP1, NR6A1, PDS5A, PRKRIP1, SYNCRIP, HERC2, HIBCH, EIF3H, SLC6A4, PKM, SAMD1, RAP1B, AFDN, HDAC4, CPED1, LRIF1, POLE, BRIP1, MAP3K1, GTF2IRD1, VEGFA, ACACA, HSDL2, SMARCC1,
HSPA5, TANGO6, CRADD, TOR1AIP2, GDNF, ZNF282, RBBP6, GAB2, OXCT1, DCUN1D4, NPM1, PPP6R2, ZFPM2, XPR1, RREB1, LRBA, MACROD1, RAI14, RPS2, CMSS1, PRKDC, SEMA3A, ELP4, SKA3, MBTD1,
HECW2, CTDSPL2, RCOR1, SLC7A1, DGLUCY, ANKRD11, ACTR3B, SLC15A4, AGO1, RNF213, HECTD4, GLO1, CDKAL1, UBE2V2, STT3B, DYRK1A, MTG2, UBA6, ABCC1, PPP1R9B, NMU, ZMYM4, AGAP1, MLEC, ADGRV1,
CHEK2, RAB31, SRBD1, TAPT1, AATF, RORA, MRTFB, ABCC4, TEAD1, ARHGAP18, AGO2, SMAP2, WDR4, FBXO28, AEBP2, SEL1L, TIMM23, AP3M1, SGMS1, TIMM44, ERCC6L2, SLC2A3, RAB3GAP1, ADGRB3, CCDC14,
SPTBN1, WDPCP, ITPRIP, MYO18A, DNAJC2, NOLC1, KMT2A, SELENOI, RRP1B, CNST, PRKAR2A, MLLT10, ZNF804B, UBAC2, MAPK8IP3, MTHFD1, CCDC6, PPARGC1B, RSBN1, CISD1, STEAP1B, PMEPA1, SND1, CLPTM1, CDK5RAP2,
INTS10, HM13, UBAP2L, RBM28, FNBP1, RUNX1, TTI2, SUSD1, ARHGAP24, LRRC61, ASCC1, HIC2, CDKL1, RNASE3, HACD3, CD2AP, PCDHB16, ADAM10, CUL1, SOX5, GDPD1, ARHGEF12, WDR12, ADAMTS6, ZNF451,
UBE2N, MAN1A1, GNPDA1, PHTF1, OGT, EXOC1, CHCHD3, ZNF217, TMEM158, SLC27A5, SCFD2, NHSL3, DNAJB6, CSE1L, LUC7L3, PPP2R2A, TNKS2, ZFP36L2, TFRC, WNT5B, VPS35, TET1, TRAPPC9, TMEM116, PTH2R,
SPAG9, TRMU, SLC38A2, TTC7B, APOE, DNAH14, CEPT1, TM9SF4, COPA, SLC6A6, ZNF169, RACK1, BLM, SAMD4A, RIC1, CMC4, RLF, IPO9, CSPP1, ARHGAP35, UBE2G2, DIP2B, MAPKAPK2, SERINC5, PURB,
WASF2, G3BP2, LRPPRC, SNX1, PSMA5, UBE2O, ZC3HAV1, IMMP2L, CD63, H2BC15, TRIM37, WDR45B, PICALM, IARS1, CEP104, DNAJB14, CNOT4, STRIP2, ZNFX1, NFRKB, TRPS1, USP32, SPG21, HSPD1, BRD9,
DIAPH1, ACOT7, FASN, ARHGAP17, DHX36, SFMBT2, GALNT2, WT1, TATDN1, AGPAT3, URB1, PBK, PDE4A, BNIP3L, ARHGAP21, DNMT1, ZFYVE28, YES1, TBL1X, SLC43A3, ZEB2, USP48, BTBD7, SCAP, BLTP2,
TNPO1, XPO7, FAF1, TRAP1, RHOBTB3, CFAP97, CAVIN1, SARS2, NADK, CALU, CUX1, CEP350, BICD1, MROH1, MARCHF8, WAC, OSBPL3, ETF1, RCL1, UBAP2, ZNF800, LRP5, RBM4, TWSG1, CCT8,
RPS27A, SCG3, FOXJ3, GABRG3, LSM12, PIP4K2A, SLA2, NLK, SMC4, FBXL4, TBC1D22B, FBXL20, ITGAV, RANBP2, SSR2, TTC17, IGF2BP2, GATAD2A, NSMCE2, TTC28, CEP170, NAMPT, PTGES3, ATRX, RAB11FIP1,
UTP4, KIF2A, MBOAT2, BMP2K, DMD, INSIG1, PTPRA, CTTN, EP300, DDX56, TXNRD1, EXOC7, EIF4H, POGK, MRRF, HDLBP, BCR, MAP4K3, MORC2, CLEC16A, DNAJC6, TIPRL, DHDDS, SRPK1, PLA2G12A,
FLOT2, MACROH2A1, RBM15, ZNRF3, STXBP5, IGF2BP3, ABO, SFSWAP, SACS, NPEPPS, KIAA1958, SMYD3, NOC2L, NKTR, TRAPPC10, KCMF1, LTBP1, MRPS27, PEBP1, ARL15, MICAL3, UBE2K, MAP4, ACSL4, MYH9,
DYNC1LI1, VKORC1L1, UBE3C, SERPINA2, PRRC2A, ECI1, TCF12, SLC44A5, CRY1, WASF1, MOB3B, TRIM27, MBNL2, SQLE, FLVCR1, PKP4, CPSF4, THUMPD2, MTDH, IL6ST, LEPROT, SMC6, DLGAP3

Down-regulated or lower (498):
ABCC5, ABHD18, ABHD2, ABHD3, ABI1, ABL1, ACAP2, ACBD6, ACO2, ACTR3, ADCY7, ADD1, ADGRE2, AHNAK, AKAP8L, ALG13, ANAPC11, ANKRD17, ANKS1A, ANLN, ANO10, ANP32B, AP2A1, APOO, ARCN1,
ARFGEF2, ARHGEF2, ARID4B, ASAP1, ASCC3, ASXL2, ATAD2, ATAD2B, ATP11B, ATP2A3, ATP2C1, ATP6V1A, ATP8B2, ATXN7L1, B4GALT5, BAZ1B, BAZ2A, BIRC6, BLVRB, BMAL2, BPTF, BRAF, BRD4, CALN1, CALR,
CAMSAP1, CAMTA1, CAPN2, CAPZB, CASP8AP2, CCDC137, CCDC138, CCDC88A, CCDC91, CCND3, CCNI, CCNY, CD58, CD59, CD81, CDC73, CDK12, CDK17, CENPC, CENPK, CEP162, CFLAR, CHD4, CLASP2, CLCN3,
CMTM4, CNTN5, COASY, CORO1B, COX8A, CR1L, CREB3L2, CSNK2A2, CTSB, CWC27, DCTN4, DDX6, DENND1A, DENND4A, DGCR2, DIAPH3, DIDO1, DLG1, DMXL1, DNAJC1, DYNLL1, E2F3, ECD, EEA1, EEF1D,
EEF2, EGFL7, EGR1, EIF2S3, EIF3I, EIF4B, EIF4G2, EIF4G3, EIF5AL1, EMC3, ENO1, EPB41, EPB41L2, EPHB6, EPM2AIP1, EPRS1, EPS15, ERC1, EXOC4, EXOC6, EXT1, FAM193A, FASTKD1, FBXL18, FBXW11,
FCHO2, FDPS, FER, FLNA, FLT1, FOSL1, FRYL, FXR1, GABRE, GALNTL6, GAPDH, GAPVD1, GATAD2B, GCLM, GFOD1, GFPT1, GK5, GLYR1, GOLGA2, GPATCH8, GPC5, GSE1, GSTCD, GTF2H1, GYS1,
H2AC6, H2BC8, HBA1, HBE1, HBG1, HBG2, HDAC8, HDGF, HELZ, HMGA1, HNRNPU, HOMER1, HPCAL1, HSP90B1, ICE2, IMMT, INTS6, IPMK, IQGAP1, ITFG1, ITGA5, ITSN2, JAK1, JARID2, JMJD1C,
KANSL1, KAT2B, KAT6B, KDM2B, KDM4C, KDM6A, KEL, KHDC4, KIAA0319L, KIAA1328, KIF18B, KIF2C, KLHL22, KMT2C, KMT2E, KRT18, KRT19, KRT8, LARP1, LARS2, LCOR, LIMS1, LIN28B, LIN54, LNPEP,
LNPK, LOC112694756, LRP12, LSM14A, MACC1, MACF1, MACO1, MAGT1, MAPKAP1, MARCHF3, MARCHF6, MARCHF7, MARK3, MAST2, MAST4, MBD5, MBNL1, MBOAT7, MCF2L2, MCM5, MCM6, MDM4, MED13L, MED15, MED27,
MFGE8, MGA, MICU1, MIDEAS, MIER1, MKI67, MMAB, MMS19, MMS22L, MPHOSPH9, MRPL13, MTOR, MYL4, MYL6, MYO3B, MYO9A, MZT2A, N4BP2, NAA25, NALF1, NAV1, NBEAL1, NCAM2, NCAPD2, NCAPG,
NCLN, NCOA2, NCOA3, NCOA4, NDUFA1, NDUFB2, NDUFB9, NDUFS4, NEK7, NFAT5, NFATC2IP, NFATC3, NFIA, NFYC, NIBAN1, NOL9, NPAT, NPRL3, NR2C1, NR2F6, NR3C1, NRF1, NSUN4, NT5C2, NUMB,
NUP107, NUP160, NUP210, NUP42, NUP93, OCIAD1, OSBPL8, OTUD4, P2RX1, P4HB, PABPC1, PACS1, PARD3, PCCA, PCDH9, PCGF3, PDCD6IP, PDE3B, PDIA3, PDSS2, PFN1, PHC2, PHF21A, PHKB, PI4KA,
PIAS1, PIK3CB, PLEC, POGZ, POLA1, PPA2, PPIG, PPM1F, PPP1R12A, PPP2R5A, PPP2R5C, PRKAR1B, PRKCA, PRKCB, PRKCI, PRKCSH, PSMD5, PSME4, PTBP3, PTK2B, PUM2, PUM3, RAB12, RAB14, RABGAP1,
RABGAP1L, RAPGEF1, RB1, RBM20, RBM6, RECQL, REEP3, RELN, RHBDD2, RHD, RHOT1, RNF138, ROCK2, RPAP2, RPL11, RPL13A, RPL15, RPL19, RPL22, RPL28, RPL30, RPL32, RPLP0, RPLP1, RPRD2,
RPS12, RPS14, RPS18, RPS4X, RPS6KA3, RPS6KC1, RPS8, RRM1, RSRP1, RTN3, S100PBP, SACK1H, SAMSN1, SBF2, SCAI, SCFD1, SCN9A, SEC11A, SEH1L, SESN1, SETD5, SETX, SF3A2, SFPQ, SH2B3,
SIK2, SLC16A1, SLC17A5, SLC1A5, SLC25A13, SLC25A21, SLC25A37, SLC6A8, SLC7A11, SLC7A5, SLTM, SMARCA4, SMC1A, SMIM44, SMURF1, SNX27, SOD2, SOX6, SP100, SPECC1, SPG11, SPIDR, SPPL2A, SPTLC2, SREBF2,
SSB, SSH2, SSR1, ST3GAL2, ST8SIA6, STAG2, STMN1, STON2, STXBP4, SUCLG2, SUMF1, SUMF2, TAF1, TAF12, TAF2, TAF8, TANGO2, TANK, TBC1D22A, TBL1XR1, TENM1, TFCP2, THOC2, TIMP1, TJP1,
TK1, TLK1, TLN1, TMC6, TMEM117, TMEM131, TMEM131L, TMEM135, TMEM192, TMEM39B, TNIK, TNPO2, TNRC6B, TOP1, TP53, TPR, TRAK1, TRAPPC8, TRIM24, TRIM44, TRPC4AP, TSC22D4, TSLIG1, TTI1, TUBGCP3,
TUSC3, TXNIP, TYW1, U2SURP, UBL4A, UBN2, UBR1, UCHL5, UGGT2, UIMC1, USP14, USP25, USP3, USP47, USP9X, VAPA, VASP, VCL, VIM, VIRMA, VPS13C, VPS54, VPS72, WDR11, WDR7,
WDR76, WWOX, XPO1, XRCC4, XRCC6, YWHAE, YWHAZ, ZBTB38, ZC3H13, ZC3H4, ZCCHC7, ZDHHC14, ZDHHC20, ZFAND3, ZFPM1, ZMYM5, ZNF148, ZNF431, ZNF445, ZNF586, ZNF846, ZRANB2, ZSCAN5A
